Gene list: BRD-K56024445
Species: Homo sapiens
Database: Harmonizome dataset LINCS L1000 CMAP Chemical Perturbation Consensus Signatures
Set type: small molecule perturbation
Association: gene-small molecule associations by differential expression of gene following small molecule perturbation
Measurement: gene expression by L1000 assay

Increased expression (205):
NME1 GSR PHYH PROS1 HTRA1 BAALC SPATA7 CNN3 TSPO ERH KLF9 GATM ACOX2 ZNF253 BBOF1 ZNF395 LHFPL6 LINC00339 TUBA1B PLAAT2 SNRPF PSD3 MAN2B1 PTPRK HSBP1
EEF1A1 RPL23AP7 PLPP3 CTNNB1 IKBKB SDC2 MRPS28 TEAD1 PSMB3 SPP1 EIF3I GSTM4 LYRM4 DDX18 USE1 AGL NUBP1 SLC16A6 ZNF107 TSN SNRPN EREG CIAO1 ASB13 ITPR1
ZNF91 ZFP30 CIAO2B RANBP1 CNBP SLC4A7 IQCK DDX39A ARHGAP12 RB1 UGT2B28 COPZ2 NEK11 TCEAL1 ERCC1 ACSM5 TBC1D9 DNAJA2 NRIP3 RPL32 ARMCX4 MATCAP2 NIP7 FZD1 MYL12B
PDK4 CSF2 DAZAP2 CROCCP3 PSMB6 NME7 MARCKS KRT24 WDR70 MTERF1 DENND2B APOC2 CEP43 SPARCL1 CA14 FAM114A1 SNRPE CGGBP1 RBBP5 KRT10 CDKL3 GGH PRPF39 CMPK1 TUBA1C
GTF2F2 USP14 HLA-DRA G0S2 CSF1 BCAR3 ZNF195 TPD52 BRD3OS NRAS MARCKSL1 IFT22 CWC25 MPO SDHAF3 CD84 COMMD3 CRCP ZNF155 DCTPP1 LAMTOR5 SNX7 FCER2 ZNF345 MINAR1
PLA2G5 RNASE6 AK4 RPL37A UBA6 CYB5R4 RRAGB HEY1 RPL26 RPS25 ACYP2 DDX47 BBIP1 EIF4EBP1 RPS11 ITGB3BP KRT12 LYPLA1 DCAF13 DIS3 TPRKB DPH5 ACTA2 ADAM9 METTL5
MRPS33 VAMP4 GFAP ZNF248 CUL5 GPD2 ELP3 CD22 FPGT LINC00623 DOP1B KLF2 METTL8 LRRC1 CD52 ZNF274 ZNF43 ATG12 STAM2 ARL1 LAPTM5 SLC39A9 ORAI2 TRIM13 SPA17
RPL6 CNGB3 PIN4 PCBP2 RUBCNL CDKN3 ZNF23 GRIA2 ZNF85 SERPINB8 LTF COMMD8 SP140L SERPINA3 TIMP4 PRDX3 AGT TMEM208 WSB1 KRIT1 RAB31 CD72 CRYAB SPPL2B C3AR1
MIR600HG YRDC F12 GGA2 TRIM9

Decreased expression (249):
PSIP1, PTTG1IP, NCAPD3, CNMD, FSCN1, ISOC1, DCTD, ARIH1, RPRD2, OR11A1, EPRS1, TAP2, PSPC1, LIM2, XCR1, SCARB1, RLN1, ASIC2, RAB21, EFNA1, WDTC1, URGCP, ACTN3, SLC48A1, TMEM131L,
RLN2, MAST4, HDAC9, GUCA1A, SPINT1, NEO1, ATG9A, CCDC9, GFRA3, RDH8, TSPAN8, TMEM109, WAPL, DYNC1LI1, STX6, EXOC6B, RPL30, PPP1R16B, LGALS14, OR1G1, DUSP7, ACAD8, KDM4A, SECISBP2L, DRICH1,
WNT7A, CDH4, SEM1, GP9, PLXNB3, ATG13, HAND2, ZNF609, RIPOR2, MBD1, CAB39, TRIM27, DDIT3, PEX11B, TAP1, G3BP1, CCT3, NR4A1, RPLP0, MAPKBP1, PTGER3, GATA1, PDHX, ATF5, DAPK3,
CLDN11, PLXND1, GDAP1L1, PHIP, ICAM5, IDO1, MVB12B, SRD5A1, TJP2, SH3BP4, CTF1, TLE4, PRPH2, TCAF1, DPYSL4, ICMT, PIK3R4, CDH8, F11R, DDN, ZNF451, ATP6V0B, MFGE8, TNFRSF1B, N4BP1,
PDZD7, BLCAP, ELF2, MAP6D1, SLC12A1, RMDN3, CD46, SNAPC2, FAM111A, KCNMB2, ELF4, APBB1, KCNJ4, TMEM132A, DNAH9, DAPK1, NECTIN1, CALCB, AACS, ACRV1, NR5A1, LIMK2, CCL5, SYT1, PRSS1,
MRM1, CAMKV, KCNMB3, CKAP5, YY1AP1, ZNF839, DOK2, YTHDC2, IFNW1, ROBO4, GAREM1, CD93, ADO, LMNA, ECPAS, CD320, RERE, MIER2, DRD5, KIF17, KCNH6, PCDH1, WNT4, PRKX, PRUNE1,
CHRNB4, CBX2, MUC16, HOMER1, PIAS4, NACAD, OR2F2, BAIAP2, CD8B, TRIM26, KLC1, CDK13, LDOC1, DUSP14, TUBB1, AQP2, PDIA2, SEC14L5, MAP3K4, FAM53C, SLCO5A1, NECTIN2, SEMA4D, NPY5R, HAPLN2,
NCKIPSD, BCAT2, DRD4, IGF2R, FGF13, TP53BP1, HGFAC, ZDHHC7, SLC26A6, SEMA4A, KCNG2, MAD2L1BP, SECISBP2, SLC2A4, MYO19, TONSL, DLGAP2, AGER, BCAP31, CLN6, MAPK8IP1, PCDHB8, LPGAT1, LDB2, TNFSF4,
MRTFA, SETD3, GJC2, LDHAL6B, ZFC3H1, CLEC1B, ETF1, EOLA1, NRDC, DPPA4, CCND3, SNPH, FKBP6, DTX3, USP25, MPPED1, CPTP, ACTA1, TEAD4, GALR2, SLC12A9, ETV4, EDRF1, POLR3B, PCYT1B,
EPHX3, CNDP2, MBNL1, RPS6KC1, PART1, ARPC2, MON2, YWHAH-AS1, BCL2L13, EVX1, NEUROG3, CLDN6, FFAR2, NAAA, ZNF217, SH3GL3, ELF5, ZNF467, CCNF, PLEKHA8P1, SIL1, DCP2, GHSR, NFRKB
